Gene list: GPR101 knockdown 96h A549
Species: Homo sapiens
Database: Enrichr library L1000 Kinase and GPCR Perturbations
Set type: genes differentially expressed after knockdown, knockout, mutation or overexpression of the named gene
Resource: https://clue.io/

Up-regulated or higher (300):
TMEM143, C1orf105, DDX60, RFX1, DENND2B, WDR19, YWHAH-AS1, ZCWPW1, PGLYRP4, TTC22, GPR22, DKFZP547G183, ZNF280B, TAB2, LPL, FAM182A, GTPBP1, CYTIP, NPAT, HP, MTNR1A, NR2F6, ADAMTS6, SAMHD1, CRYGB,
CFHR5, NCF2, MAP3K20, NFATC2IP, IFNA10, MAPK13, LUZP4, MTAP, HYDIN, MFSD6, KPNA1, ZNF287, CNOT2, SYNPO, KIR2DL5A, DCAF13, MAK, CCZ1, TONSL, CEP162, ZNF606, PSG3, CCR8, CERNA1, MLXIP,
SPAG8, MICOS10P1, WDR41, USP39, KRTAP2-4, DUX4L8, BIRC7, FETUB, ASMTL, LYN, MBL1P, HR44, PSG2, NOTCH3, TAAR5, ST3GAL1, MDM2, CDC37, KLHL35, DNAH9, STRN, IL19, CES3, LOC100507164, ADAM18,
MADCAM1, ACKR4, OR2J3, DNAH7, IFNA21, MSH3, IRAK3, CKB, VN1R1, MMP27, SNX27, KIR3DX1, PDE6H, LOC100093698, CCNK, UTS2, PLCXD1, SLITRK2, RAB2A, MUC4, GFM1, OSBPL7, EMSY, OR2H1, TEX28,
ATG3, FGF8, KLF17P1, MAGEC3, DNAAF1, KIR2DL4, GRB10, STXBP5L, LOC100272228, FRAS1, DBH, HBE1, GCNT4, NCR1, DKFZP434C153, DPF3, IFNA7, AVPR1A, GGTLC2, TREM1, FEZF2, PCDHA2, N4BP3, TMEM8B, NADK,
STAU2, APBB3, GPR50, TAS2R14, MEP1B, PSG1, CCDC121, N4BP1, ZNF778, FAM135A, USP27X, BPNT1, GABRB1, CEP164, ATP8B3, SYN2, GRAP, PSG11, LOC220077, MOGAT2, CBFA2T2, RDX, GAD2, OR1E1, KIF25-AS1,
ANXA11, RPE65, CEP41, PRKG1, CCDC87, MX1, PGF, GAGE1, SHOX, TAS2R10, MYO3A, USP29, MGC2752, SHC3, PRX, NEK1, USP15, SLC24A1, GLE1, DRC4, CRYBA2, TGFA, INPP4A, ASCL3, ULBP1,
DGCR6L, TRAP1, GJB3, DOCK6, DNAH6, ZNF141, TMCO6, BMP10, TRIM52, SNCAIP, FLJ42627, CACNG5, FGF22, CDO1, PLXNC1, G3BP1, TJP3, SSX7, EPB41L5, ITM2C, TBX6, SMARCA4, TAS2R13, RALGAPA1, ADAM5,
BIN2, CYP19A1, PYHIN1, LINC00312, FAM204A, RABL3, SLC35A1, TTLL5, GAS8-AS1, TM4SF5, LILRB1, DNAI1, OR2S2, FOXN3-AS2, F2R, BAALC, WARS1, LOC440792, ZKSCAN8, ADGRB2, MORC2, CLCN2, AP3M2, LAX1, KIAA1654,
MOCS3, EPOR, PAX4, GRAMD1C, C8ORF60, RAB36, ZNF562, MED12, OR7E19P, CFAP46, LRRC37BP1, TECPR2, DNAJB4, ELL2, HCN4, TBX5, RECK, ZNF682, ZNF839, CLUL1, XPNPEP1, SMC6, CTSS, USP6, ZBED1,
HHLA1, SPAM1, TXNRD1, TNR, NDOR1, NR2E1, TAF1C, ZNF189, CAMK1G, EEF1AKMT3, IFNA5, PEX5L, THPO, FAM182B, SLC30A4, MXD3, KHDC4, CPA2, SULT1E1, LRRC36, PSG7, GPALPP1, SUGP2, TH, SLC39A9,
RAPGEF1, ANO3, KRTAP5-8, ST20, ALDOC, ACAT2, GALR2, BTBD18, MGC2889, GML, PMCH, INSL5, SCUBE3, KCNV1, TAF9B, MRPS14, CASQ2, ZFAND5, SGCD, CFAP70, MAPK8, UBE2B, SUMO4, CRYBB1, GLYR1

Down-regulated or lower (300):
FAM110D, ORMDL2, GRK6, CACNG1, EIF2B1, SSR2, CRYGC, RECQL4, STOML2, ZNF410, MBD3, HOXA2, ESRRA, BCOR, HGD, ATG16L1, IL33, KCNA3, DBNDD1, YBX3, RPS16, CD24, ACP6, APEX1, SIRT1,
SCLY, RPS29, KCTD2, DARS2, RNF113A, OGG1, CPLX2, SMG6, GFRA2, SLC1A1, PHB2, COX11, RIT1, C1QBP, RPL7A, ALOXE3, GUCY2D, TMEM243, NUDC, SPTBN4, LSM5, TMEM115, SULT4A1, GGCX, COQ10B,
CT55, SVIL, IRAK1, AGRN, SLC25A6, EMC1, CHD3, DVL2, TMEM121, HADHA, SEPHS2, CCDC9, MRM1, VAT1, B3GAT3, SLC25A14, CCHCR1, GPATCH3, IL7, CHST11, LOC100129648, MDH1, PODXL2, SARS2, LHB,
HIGD2A, ALOX12, UBA52, JMJD1C, RPSA, EPRS1, RPS19, GDI1, GDI2, RPLP0, PIGH, UQCRC1, ALKBH4, LOC100506469, ROM1, FLT3LG, CYBC1, NRP2, BORCS6, ABCB9, AHNAK2, KLHDC4, SLITRK5, TMEM106C, ALDH1A2,
PIN1P1, OAT, SLC41A3, PTDSS1, GDF15, VPS33B, SCNN1G, LOC730227, ENDOU, RPL37, DZANK1, H3-4, APBB2, CEBPA, SLC5A5, KIFBP, PGRMC1, PTGDR, KYAT1, SP110, THTPA, CTDP1, GLRA1, PECR, CCDC22,
SURF2, ZNF174, RPL28, ATP5MG, HEMK1, PNPO, STRADA, MMRN1, TBXAS1, ATP1B1, TMEM160, DDB2, TRIM3, GPR25, WNT16, RPL12, RPL30, COA1, LYSET, IGH, CTTN, RRM2, VSIG10, RPS10, FAH,
RASSF9, FABP2, KLHDC2, FMR1, TRBC2, ANAPC13, HIF1AN, CPNE7, LHX5, ANGEL2, ABHD11, RPS13, CMKLR1, MUC13, SOCS3, CDKN2D, KLF8, PRR16, ABHD2, FOXRED2, CACNA1D, SUMO2, THADA, E2F8, RPL23,
ZC4H2, ENTPD2, MLH1, SHISAL1, AGMAT, PSMB6, CLIC1, C6orf47, PACSIN2, RBBP5, NPAS1, GPR137B, ARL2, CDKN2B, SLC49A3, APBB1, RPS24, ABCC2, ADRB2, PPP4R3B, RPS4X, HOXD9, MED8, RPLP1, MYCBP2,
KCNC2, MTF1, TUBA1B, NKRF, ELOA, CDH17, KIAA0408, RMND5B, URI1, KARS1, PLSCR1, SERPINB8, RAB3D, FGF17, PELP1, PNMA2, CBLB, GLCE, RANBP6, RCE1, MLX, CCDC106, OGFR, KHK, PNPLA2,
COMMD8, SDHAF1, MCAT, FAM3A, NIPA2, TRIM14, RIN1, SNRPE, ZBTB32, GCC1, RPL13P5, VPS37B, GOLGA2P5, ZIC4, NDUFA1, COQ6, CHD1, SLIT1, TPRKB, AGBL5, ANTKMT, SSR4, ZPR1, DOK4, SOCS1,
ATP6V0A2, HOXC13, MTERF1, PDCD6IP, SNPH, CNNM1, SMNDC1, HRH1, SCGB1D2, C2orf42, SEC22B, RPS17, CASKIN2, SLC50A1, BLVRA, ZNF443, MINAR1, DAG1, ZWINT, HSD17B14, RDH8, MED21, POLR2C, LIMK1, RXYLT1,
PFN1, YWHAZ, ARID4B, NAA60, KRI1, CUL4B, RRP7A, TK1, RPS20, PKM, GPN2, RASSF1, TSPYL2, ARMC6, RPS6KB2, ABHD14A, THOP1, STRA13, B9D1, ANKS1B, PCBD1, GABRG3, SMARCD1, DPYSL4, CSNK1D
